CPC006 COV644 6H-tg101348-11.1
Homo sapiens, Enrichr library LINCS L1000 Chem Pert

Set type: genes differentially expressed after treatment with a drug or compound
Resource: https://clue.io/

Up-regulated or higher (86):
- ACOX1 (acyl-CoA oxidase 1)
- AHCYL2 (adenosylhomocysteinase like 2)
- ALDH4A1 (aldehyde dehydrogenase 4 family member A1)
- ALPK1 (alpha kinase 1)
- AMBN (ameloblastin)
- APOE (apolipoprotein E)
- APOOL (apolipoprotein O like)
- ARHGAP22 (Rho GTPase activating protein 22)
- ARHGAP33 (Rho GTPase activating protein 33)
- ARHGAP35 (Rho GTPase activating protein 35)
- ATXN2L (ataxin 2 like)
- AURKA (aurora kinase A)
- BAX (BCL2 associated X, apoptosis regulator)
- BAZ2A (bromodomain adjacent to zinc finger domain 2A)
- BTK (Bruton tyrosine kinase)
- BZW1 (basic leucine zipper and W2 domains 1)
- C11orf71 (chromosome 11 open reading frame 71)
- C5 (complement C5)
- CASP1 (caspase 1)
- CASP6 (caspase 6)
- CCDC59 (coiled-coil domain containing 59)
- CEP104 (centrosomal protein 104)
- CFLAR (CASP8 and FADD like apoptosis regulator)
- CNOT3 (CCR4-NOT transcription complex subunit 3)
- CNOT8 (CCR4-NOT transcription complex subunit 8)
- COX7C (cytochrome c oxidase subunit 7C)
- CUL4A (cullin 4A)
- CXCR4 (C-X-C motif chemokine receptor 4)
- CYP2A7 (cytochrome P450 family 2 subfamily A member 7)
- DBH (dopamine beta-hydroxylase)
- DYRK2 (dual specificity tyrosine phosphorylation regulated kinase 2)
- EIF5A (eukaryotic translation initiation factor 5A)
- ELF5 (E74 like ETS transcription factor 5)
- EN1 (engrailed homeobox 1)
- EPS8 (EGFR pathway substrate 8, signaling adaptor)
- ESR1 (estrogen receptor 1)
- F10 (coagulation factor X)
- FBXL12 (F-box and leucine rich repeat protein 12)
- FRZB (frizzled related protein)
- FXYD3 (FXYD domain containing ion transport regulator 3)
- GABBR1 (gamma-aminobutyric acid type B receptor subunit 1)
- GOLGA1 (golgin A1)
- GTF2H3 (general transcription factor IIH subunit 3)
- GZMK (granzyme K)
- HBB (hemoglobin subunit beta)
- HNRNPA3 (heterogeneous nuclear ribonucleoprotein A3)
- HSPH1 (heat shock protein family H (Hsp110) member 1)
- HUNK (hormonally up-regulated Neu-associated kinase)
- HUS1 (HUS1 checkpoint clamp component)
- IER3IP1 (immediate early response 3 interacting protein 1)
- INHBE (inhibin subunit beta E)
- INPP1 (inositol polyphosphate-1-phosphatase)
- ISG20L2 (interferon stimulated exonuclease gene 20 like 2)
- ISOC1 (isochorismatase domain containing 1)
- ITGB5 (integrin subunit beta 5)
- JUN (Jun proto-oncogene, AP-1 transcription factor subunit)
- KHDRBS3 (KH RNA binding domain containing, signal transduction associated 3)
- LAG3 (lymphocyte activating 3)
- MAP3K4 (mitogen-activated protein kinase kinase kinase 4)
- MELK (maternal embryonic leucine zipper kinase)
- NACA (nascent polypeptide associated complex subunit alpha)
- NPBWR2 (neuropeptides B and W receptor 2)
- NPHP4 (nephrocystin 4)
- NR0B1 (nuclear receptor subfamily 0 group B member 1)
- NR0B2 (nuclear receptor subfamily 0 group B member 2)
- NR3C2 (nuclear receptor subfamily 3 group C member 2)
- NRG1 (neuregulin 1)
- NRXN1 (neurexin 1)
- OXSR1 (oxidative stress responsive kinase 1)
- PATJ (PATJ crumbs cell polarity complex component)
- POU3F2 (POU class 3 homeobox 2)
- PPFIBP2 (PPFIB scaffold protein 2)
- PPIA (peptidylprolyl isomerase A)
- PRCP (prolylcarboxypeptidase)
- PRPF18 (pre-mRNA processing factor 18)
- PTPN21 (protein tyrosine phosphatase non-receptor type 21)
- SKP1 (S-phase kinase associated protein 1)
- ST8SIA3 (ST8 alpha-N-acetyl-neuraminide alpha-2,8-sialyltransferase 3)
- TAF4 (TATA-box binding protein associated factor 4)
- TCF12 (transcription factor 12)
- TCP10L3 (t-complex 10 like 3 (pseudogene))
- TGFB2 (transforming growth factor beta 2)
- TRIB1 (tribbles pseudokinase 1)
- TRIB3 (tribbles pseudokinase 3)
- VWA7 (von Willebrand factor A domain containing 7)
- XK (X-linked Kx blood group antigen, Kell and VPS13A binding protein)

Down-regulated or lower (115):
ACTL7A ADRB3 AK2 AKR1C1 AKT3 ALDH3B1 ALDH9A1 ALDOA AMACR ANKRD12 AP1M2 APBB2 AQP8 ARHGAP15 ARHGAP25 ARHGAP35 ARID4B ARPC2 ASB4 ASMT ASXL2 ATG9A ATOX1 AURKA B3GALT1
BAG5 BAHCC1 BCL11A BFAR BHLHE40 BTF3 C11ORF48 CASKIN2 CASP2 CCDC106 CCHCR1 CCL19 CD6 CD81 CDC27 CDH4 CDK8 CDKN1C CENPM CISD1 CLEC1B CLN3 CLN5 CNOT7 CRB1
CREB3L1 CRYZ CTSD DDIT4 DNAI2 DNASE1L1 DSP EP300 EPM2A ESS2 FAM184A FOS FRMPD4 GATA1 GFPT1 GPAA1 H3C11 HAVCR1 HEBP1 HLF HLTF HNRNPH2 HS6ST1 HSD17B11 IKBKE
IL21R ITGA2B JMJD6 KAZALD1 KCND3 LHX2 LOC100506162 LPAR2 MAPKAPK2 METTL4 MIR9-1HG NNT NOC2L NOP14-AS1 NPRL2 NUP214 OGT OPLAH OR10J1 PCM1 PFKL PGM1 PLEKHH3 POP4 RECK
RFC5 RPAP1 TCERG1 TFDP1 USP14 ZNF783 ZNF787 ZNF79 ZNHIT2 ZNHIT3 ZNHIT6 ZSCAN12 ZSCAN16 ZYX ZZEF1
